# Cell-essential genes in PK-1

Organism: Homo sapiens
Source: BioGRID ORCS
Library: Avana (CRISPRn, knockout, Cas9)
Format: Pool, negative selection
Genes scored: 17670
Analysis: CERES
Hit criterion: Score.2 (FDR) < 0.05
Study: Meyers RM (2017), PMID 29083409

To identify gene hits at an FDR < 0.05, ORCS estimated FDRs for the CERES Avana dataset using customized gold-standard positive and negative sets of genes. The custom positive set included genes essential in at least 90% of cell lines in both the CERES Avana dataset (PMID:29083409) and the 10 lines included in Bertomeu et al. (PMID:29038160). The custom negative set included genes essential in zero cell lines from one of the two datasets and in <=10% of the other dataset.

Hits (2075):
RAN, SNRPD1, POLR2L, BUB3, AIRIM, SARS1, RPL37, PSMD7, RPL12, DPAGT1, MYC, YRDC, PSMB3, KIF11, UTP4, LSM2, SMU1, SS18L2, SNRNP200, SNRPF, EEF2, PSMA3, CHAF1B, FARSB, CDC123,
CCT3, FAU, CDC45, RACK1, POLR1C, PSMA6, TRMT112, WDR82, CDK7, MAK16, RPS6, TXNL4A, THAP1, PSMD14, TBC1D3C, RPL11, YARS1, PLK1, MED30, POLR2J, KPNB1, ATP6V0C, CDK1, VPS25, GINS2,
EIF2S1, RPS11, DONSON, PDRG1, ATP6V1F, DTYMK, DDX49, RPS29, ATP6V1B2, ATP1A1, SPC24, UTP15, SF3A2, SRSF2, ESPL1, DDB1, RRM2, SF3A1, PRPF8, NCBP2, POLR2E, DBR1, PPWD1, POLD3, RUVBL1,
SBDS, CDC16, POLR3H, EIF3G, MASTL, CSNK2B, TUBGCP2, PAFAH1B1, CDC20, ETF1, HAUS1, NUP43, RPL4, CDCA8, XAB2, SNAPC1, MMS22L, NARS1, VCP, RNGTT, PUF60, SRSF7, ANKLE2, RBM8A, PSMB5,
CHEK1, NELFB, LRR1, PCNA, SEC13, NCAPG, SOD1, PSMG4, PRELID1, RPP21, POP5, SF3B4, PSMB4, SNRPB, UBL5, POLR3A, TOP2A, RPS20, PRPF19, WEE1, RCC1, POLR2I, TUBB, RPL8, RFC3,
WDR18, RPLP2, DHX37, PSMA1, POLR3K, DTL, ZPR1, PWP2, DUT, RPL23, TIMM10, LUC7L3, PHF5A, RFC2, EXOSC8, BIRC5, XRCC6, CIAO1, H3C15, RPL3, BUD31, EIF3A, PSMA2, INTS3, INTS11,
EIF3B, CPSF1, EIF1AD, RPL10A, NUS1, LONP1, RPL32, RRM1, SF3B5, WDR43, TARS1, RPS9, RPL9, NUDT21, COPS6, U2AF2, ALDOA, DNAJC17, RPS15A, ANAPC11, PFDN2, CDC5L, TIMELESS, XPO1, RPL18,
BRF2, U2AF1, CCT4, KARS1, LTO1, SF1, SNU13, DNM2, DDX56, DDX55, ATP6V1A, COPB1, HNRNPK, NEDD1, CFAP298, RNPC3, YKT6, CARS1, ARL2, CNOT3, SNRPE, DHDDS, DYNLRB1, ADSL, MTREX,
MED8, RPL14, SLC39A7, PSMD6, ELOB, MTBP, BYSL, COPB2, POLR3B, PRC1, RPS16, SAP30BP, CHMP6, RPP40, MIS18A, CLTC, TRRAP, NIP7, TSR1, SNRPD2, AFG2B, PSMB6, DCTN5, SAE1, TRNT1,
ZMAT2, COPA, RBM22, PPP1R8, SCAP, WDR7, NOL10, CDC23, PSMA5, NCAPD3, RBM14, BUB1B, RPS13, CENPW, YJU2, COPG1, HSPE1, RPL27, URB1, RACGAP1, GPN2, TAF1C, SRBD1, RUVBL2, NEDD8,
EIF4A1, OSGEP, SNRPC, EIF2B3, CHMP5, RPA2, NOP58, LYRM4, GUK1, GEMIN5, CDC7, ALG2, RPS25, RSL24D1, POLR2B, GINS1, EIF3I, NACA, ATP6V0B, MCM5, RPL18A, SF3B1, ECT2, INTS9, SRSF3,
PSMD4, MED11, CIAO3, TINF2, CDIPT, RABGGTA, RPL19, KRR1, CRCP, RPAIN, ATP6V1G1, CCT2, RRP12, NIFK, POLR1A, PPP1R2, RPL24, PRPF31, PELP1, PCBP2, NUP93, SPOUT1, SFPQ, RPA3, RABGGTB,
TBC1D3H, ELP3, ALG11, RBM25, PAK1IP1, TAMM41, SUPT6H, SNAPC2, WNK1, CTDP1, MTOR, CDC27, EIF4A3, HYOU1, TFRC, AARS1, CLNS1A, MCM7, WDR75, CENATAC, UBE2M, ELL, FBL, SAP18, SYS1,
RPA1, TAF6, TPX2, DYNC1H1, WDR74, TNPO3, HEATR1, PFDN6, PDCD2, USP36, HAUS5, ZNHIT2, ACTR2, PMPCB, SDE2, NOP16, SNRNP25, VMA22, MVK, DDX41, DPH3, RPS8, POLR2C, WDR77, RPL7,
SSU72, CAPZB, PSMA7, ACTL6A, IMP3, EIF3CL, SNRPA1, COPE, GGPS1, PCBP1, SNW1, SRP14, PHB2, RPAP1, TUT1, PPP2R1A, ELP5, TBCB, PRPF38B, DHX33, CTCF, EXOSC4, GTF2A2, NUP133, RCL1,
DDX54, UBTF, RPL17, CPSF4, POLR1H, SF3B3, INCENP, EIF2B2, POLR2A, POLE2, PSMA4, POLE, GMPS, TRIAP1, WDR55, ELP6, ARMC7, POLR2D, TRAPPC1, PSMD13, PDCD11, DHX8, RPN1, YARS2, SASS6,
SPC25, NMD3, PFDN1, RPS19, USP5, SEC61A1, RPL31, RAE1, WDR5, NVL, MDN1, PPAN, GTF2B, RPS3, LSM8, NAA50, NOL6, SNRNP70, SRSF1, DAD1, NLE1, PMPCA, TRAPPC4, TUBB4B, NMT1,
RPL15, CLP1, KTI12, EMC3, RPL27A, IMP4, RPLP0, QARS1, SNAPC3, FNTB, PRPF6, THOC7, CEP43, ANAPC4, KIF23, CCNA2, TRAPPC3, SSRP1, NSMCE1, RPS18, RSL1D1, ST20-MTHFS, SNAPC5, VHL, DBF4,
GTPBP4, ZBTB11, ATP2A2, ISCU, CHERP, RPP30, ERH, RPS28, NOL9, BUD23, EPRS1, PPP4C, CSE1L, GSPT1, IARS2, CWC22, SBNO1, WDR24, TLN1, PSMC5, RPL5, MARS1, PPP1R7, NOC3L, PRPF38A,
RRS1, EXOSC10, PFN1, SMC2, HNRNPM, MCM2, VARS1, RPL35, WDR3, RPS17, UTP20, ILF3, AURKB, DDX42, WARS1, LETM1, AK6, SEH1L, UBE2N, LSM7, CNIH4, DDOST, PAXBP1, PRMT5, PCF11,
MCM4, XRN2, EXOSC6, KRAS, ECD, EFTUD2, CKAP5, IARS1, RAD21, DDX10, AP2M1, PSMG1, SLU7, PPP1R11, MCM6, HNRNPU, TCP1, EEF1A1, RPS27A, GTF3A, MRTO4, HSPA5, CHMP2A, EIF5, TONSL,
UPF1, RBBP5, SF3A3, MMS19, HINFP, NFS1, IK, RPL36, TANGO6, PRMT1, PSMC3, PRIM1, SNRPG, RPL7A, SMG1, HSPA9, RBBP6, GPS1, TBCA, PKMYT1, SF3B2, WDR12, PPP1R10, NUP205, NUP85,
EIF3E, ARIH1, CENPN, SNRNP35, WDHD1, PSMG3, SUGT1, URM1, POLR2H, ARCN1, POLA2, NUF2, PKM, PMF1, SNAP23, NAA15, BORA, PAM16, COPS5, RMP64, PABPN1, CACTIN, HARS1, YPEL5, ELP1,
TBCC, DHPS, STIL, EP400, NCAPH2, TRAPPC5, METTL16, COPS4, DCTN6, CHAF1A, TTC27, CDC37, PELO, CRNKL1, MED6, BANF1, TARDBP, RTCB, DYNC1I2, SRP54, TRAPPC11, PPP6C, CHCHD4, HNRNPC, CHORDC1,
TICRR, POLR1B, FCF1, MAT2A, RNMT, DDX24, TRAPPC8, RFT1, AAMP, RIC1, SLC7A6OS, IPO9, CCAR1, KRI1, SUPT5H, PPA1, TOMM22, RPS2, TERF2, ANAPC2, C19orf53, RPL13, KANSL3, TBL3, GINS4,
NOP10, ZMAT5, ACTR8, RPP14, TUBG1, CENPK, ILF2, CDK9, NRBP1, DHX15, FOXD4, OIP5, SHQ1, NOC4L, RANGAP1, BOP1, SMG6, NCBP1, MIS18BP1, RIOK1, RTTN, NOP2, POLR2K, NHP2, KAT8,
POLR2G, VMA12, GTF2E1, NCAPG2, TPT1, TRPM7, INTS5, GPN3, GPN1, COPZ1, PSMD2, PSMB2, ALG1, TOMM40, PSMD3, TMA16, COG3, UBR4, POLD1, PSMD1, HAUS6, EMC7, GTF2H4, IPO13, HMGCS1,
BRD4, LSM4, ZNF830, GAPDH, ELP2, FBXO5, RRP1, TSG101, UBE2I, MNAT1, NOB1, RPE, INTS1, CPSF3, PSMC6, WBP11, PDAP1, AP2S1, CDT1, CCT6A, ROMO1, RBBP4, SUPT16H, NXF1, POLR1E,
SMARCB1, RBM39, GINS3, GRB2, ACTR1A, RBMXL1, CIAO2B, PPP1R12A, CINP, TAF7, LSM3, ISY1, MRPL21, NUTF2, HDAC3, VPS51, CNOT1, SNRNP27, NRDE2, ALG14, VPS13D, SRP68, EIF3D, EXOSC2, ABCE1,
PPP2CA, ATL2, NSF, CHD4, IMPDH2, NOL7, PTPN23, KCMF1, CTPS1, POLD2, SACM1L, WDR1, CPSF2, THOC3, VPS41, PGD, TKT, U2SURP, TAF5, SNF8, UTP3, PCID2, STRAP, PIK3C3, SNAPC4,
RPS3A, RPS23, RAD51, MED17, PRELID3B, H2BC11, RPS12, BAP1, LSG1, RPS15, MCM3, RPL38, VPS18, SRP72, COPS3, SDHD, HSPD1, TXN, HSPE1-MOB4, AQP7, EIF3F, GTF3C6, AHCTF1, PYROXD1, NRF1,
SON, SYMPK, GRWD1, FARSA, DARS1, CCNH, INTS7, AURKA, RBM28, RPL26, LSM6, MFAP1, YJU2B, EIF3H, TOE1, TRIT1, RPS14, EIF6, MSTO1, VPS28, RAB10, TEN1, URI1, CCDC174, COPS8,
NFYC, DIS3, SYF2, GNL2, EXOSC7, GARS1, VPS4A, CMTR1, SNRPD3, SMC4, UBA3, TTI2, FDXR, UFD1, POLR3F, CMPK1, THAP11, PLK4, MCMBP, UBA2, RPL37A, ANAPC15, MAD2L2, TBCD, NDUFAB1,
MYBBP1A, SRRM1, UXS1, RAB6A, POLR2F, RRP7A, ZBTB35, KIN, ERBB2, DCTN3, GET3, CCT5, NAPA, GRPEL1, NUP153, POTEG, TTI1, DNAJC8, RPLP1, RPAP2, CTU2, GMPPB, FAM86B1, TAF8, FXN,
AKIRIN2, NSMCE3, ANKRD49, MPHOSPH10, CUL2, PHB1, MED18, DNAAF10, PMVK, DOHH, NHLRC2, LTV1, PPIL4, EXOSC5, BRF1, VPS33A, SMC3, TRAIP, NCAPD2, RRAGC, ANKRD20A2P, CTNNBL1, TPR, CIAPIN1, SKA3,
MARS2, CYC1, PSMC1, ZNF207, METTL3, CUL1, TOMM20, RBM48, RPS24, RFC5, SRSF10, SPCS2, MVD, LARS1, PSMG2, GET1, MCM3AP, TSEN54, NUDC, GEMIN6, ATIC, RPS27, ZNG1B, GNB1L, RRN3,
NDC80, TELO2, FAM25G, PGM3, POLR3C, SCFD1, MED4, AHCY, RPL23A, SNRNP40, CEP131, SMC5, PSMB7, TEDC1, ENO1, RPL6, NOP56, UMPS, VIRMA, CCNB1, CCDC59, PTPA, USPL1, SLC35B1, METTL14,
AFG2A, TOP3A, HAUS8, CYCS, UPF2, EWSR1, DDX23, DMAP1, ZBTB17, TSPYL5, PSMC2, TIMM44, DHX16, BRIX1, POLR3D, EIF3M, NUP155, RPF1, TUBGCP3, PRPF40A, DDX6, SCD, SENP6, ESS2, EIF2B4,
SNIP1, RPF2, GTF2E2, NAT10, XRCC5, MBTPS1, CHCHD1, STRIP1, PTPMT1, XRN1, NPLOC4, CENPA, ATP6V1E1, PSMD11, SRSF11, SART1, NSA2, EEF1G, MAD2L1, DDX11, TMED7, BANP, PRPF4, RPIA, PRPF3,
PSMB1, DDX21, PSME1, METAP2, INTS4, CDC73, RRP15, RABIF, BMS1, CCND1, CAPRIN1, RFK, ICE2, HEMK2, ZNF559, SUGP1, MOCS3, PI4KA, RPS7, ACTR6, UBAP1, OSTC, SART3, CRKL, DDX47,
UTP23, WDR26, ABCF1, NUP98, ADAT2, UTP11, PES1, ACTR10, CEPT1, ZCRB1, CSTF1, NAE1, PHAX, NELFA, CDC6, ARF4, DDX18, SNUPN, RAD51C, AFG3L2, PREB, CEBPZ, CDC40, SRP9, COPS2,
PPAT, PNPT1, XRCC3, MFN2, OR4F4, XPO5, TPI1, SETD1A, ZNF407, GAK, EIF4E, HAUS3, EEF2KMT, ATR, EBNA1BP2, TUBGCP4, FMC1-LUC7L2, ACO2, DR1, SUPV3L1, HARS2, DCTN2, TUBGCP5, RAC1, RBBP8,
ANLN, ATP6V1D, UBA52, POLR1F, NUP88, HAUS4, SPDL1, PGS1, SDHC, GFER, RPTOR, ANAPC5, CAP1, NUBP1, EMC1, WDR46, LAMTOR4, ARPC4, CDCA5, TP53RK, FNTA, SDHB, COASY, IPO7, TARS2,
ACIN1, NDOR1, MLST8, GTF2F2, RBM19, PAF1, ZC3H18, CCT8, METTL1, SGO1, PLA2G10, SEC61G, PPP2R3C, NOM1, EPN3, DDX20, TAF2, SMG5, OR7D4, TMX2, H2BC4, DDX51, EFR3A, SF3B6, NOP9,
GEMIN4, MRPL57, KRTAP5-7, SFSWAP, SURF6, EIF2B1, TADA3, ATP5MF, NUCLEOLIN, NOL12, ISG20L2, MRPL43, TCOF1, CHMP3, NUP160, SLC7A5, FEN1, GRHL2, HJURP, NUBP2, POP7, ERCC2, ZNF574, PAICS, SPCS3,
GTF3C2, VPS4B, TEX10, ALG1L1P, GOSR2, EXOSC3, IFITM3, RGPD6, CCNK, EIF2B5, AQR, H3C13, RBM17, CNOT9, UBE2L3, PPARGC1B, RNF4, IPO11, RPL34, AARS2, SMN2, MYBL2, YAE1, PWP1, UTP18,
TTF2, DHFR, MRPL10, TIMM13, MEPCE, FIP1L1, EIF4B, THOC5, ZC3H8, CDK11A, MRPS11, PSMD12, MRPL27, NOP14, TFIP11, CCDC86, FIS1, CSTF3, STN1, DOLK, UQCRH, MRPL16, NCKAP1, RNPS1, GBF1,
GCN1, RAB7A, DHODH, LCE1C, SRRT, RIOK2, PGAM1, KIF18A, MED22, ELAC2, ATP6V1H, SEM1, NDC1, EFL1, SKP2, FGF10, NAA25, MIOS, ZFP69B, JAZF1, YEATS4, TMEM258, MTPAP, LENG8, TP63,
NR2C2AP, THG1L, GGTLC2, CDCA3, GTF3C1, CHMP7, NUP107, SNRPB2, CAD, NUP35, PABPC1, UQCRC2, RPL17-C18orf32, EIF4G1, ORC6, TOP1, CHMP4B, EIF1, POT1, C9orf78, RPL7L1, MRPL33, WDR4, TAF10, TBL1XR1,
GTF2H1, MAU2, GTF3C5, PPIE, SKP1, ZNF492, DDX39B, MRPL14, HSCB, NCAPH, TUBE1, GNL3, TIMM29, HYPK, OTOP1, CEP85, INTS8, ANAPC13, STRN, TTK, PFAS, MED19, MRPL4, SLC4A7, ATF4,
FAM32A, RPS5, CDK2, ZNHIT3, HMGN2, EXOC4, GTF2A1, SDAD1, SSB, UBE2D3, EIF5A, VEZT, PRDM10, CTC1, GJA3, NOTCH2NLA, CPSF6, DHX29, BCAS2, UFM1, GAR1, TRMT5, SIN3A, TPRKB, UQCRFS1,
LAMTOR2, PLRG1, RRP9, SMNDC1, FTSJ3, VPS52, ACTR1B, USE1, MRPL39, DDX59, CTR9, ATP5F1D, COX17, VARS2, NPIPA1, NOL8, ZNF676, EXOC7, CKAP2L, PPIL2, SGF29, PSMC4, TSEN2, POU5F1B, SEC63,
METAP1, CDK6, YEATS2, CDC42, POLR3E, NBAS, GTF2H2C, KRABD5, INTS2, OST4, EXOSC1, RAD51D, TBC1D3B, MRPL53, TSEN34, NDUFS5, STX5, ACTB, CENPP, H2AC20, NKAPD1, PDE4DIP, EARS2, NUP214, STX4,
NFATC2IP, EIF4G2, DNLZ, MRPS5, PNN, TTC4, MRPL34, RMI1, SDHAF2, GTF3C4, ERCC3, PPAN-P2RY11, KDM8, USP37, AGAP5, SLC35B2, EEF1B2, PPIH, PIK3CA, ARPC2, PPIA, ERBB3, DNAJC9, ATP6V1C1, LIN9,
LAMTOR3, ANAPC1, PPRC1, H2BC13, BCL2L1, MRPL18, EXOC3, SKIC8, TTC1, GMNN, KRTAP4-2, RFC4, SERBP1, MAEA, ZNG1E, NFYB, RTF1, NOP53, FLII, HAMP, LRRC37A3, MRPS21, ALYREF, WDR70, TXNL4B,
VPS45, RARS2, OR7A17, TBP, ZNF217, SMC6, AGAP6, HMGCR, HNRNPL, LARS2, KIF14, BARD1, MED9, RRAGA, ESF1, IDH3A, THOC1, KLC2, MED10, DHX36, CFDP1, DPH6, H2BC14, ATP5F1E, RBSN,
EPC2, TICAM2, CFD, PPP1CB, PCYT1A, HGS, NOLC1, SLC25A26, LSM11, SRFBP1, ARFRP1, GOLGA6A, UNC50, ILK, CHMP1A, RUMY2, TUBA1C, RTRAF, FARS2, UBE2H, POP1, TIMM9, LSM10, HIRA, PSMD8,
OR1J1, SRCAP, NBEAL1, TIMM22, MED28, SPATA31A6, NAF1, BCAR1, HSPA14, DDX27, H2BC6, MRPL12, SRPRB, NOL11, NBPF3, RPL28, NUP54, PNISR, NAA20, SEC61B, ZNF382, ST20, EXOC2, COX5B, GTF3C3,
INS, KLHL11, PPIL1, TGS1, DENR, TAF12, OR2T3, RTF2, DNAJA3, NUCB1, ZSCAN20, KAT5, SETD2, RPAP3, TSC22D2, DNAJC11, MRPS24, URB2, NGDN, IRF2, PDPK1, VPS54, TMED8, RPS19BP1, TFB2M,
ZNG1C, RHOA, COX7C, SRP19, DCPS, E4F1, SLC39A10, HNRNPH1, H2AX, TUBB8, QRSL1, TFAP4, RARS1, MRPL38, POC1A, PTBP1, GFPT1, NUMA1, ARPC3, PSD4, ARGLU1, MRPL13, SLC25A3, EDF1, CSNK1A1,
COX6C, GNPNAT1, RGP1, NPAT, ADSS2, TBCE, BRCA2, TMSB10, ASB4, VPS29, PTP4A2, ORC3, DAXX, SAP130, CPNE7, UBR5, PTCD3, LINC03124, ARHGEF7, THAP12, MZT1, FAF2, CTU1, DCLRE1B, MRPS23,
ZNF763, WDR25, MRPS18B, MED20, GALP, SPRTN, HCRTR1, VMP1, MED7, DCTN4, DOLPP1, COX5A, GTF2F1, TIPIN, PRRC2A, NUDT4, DLG1, NUDCD3, NELFCD, UNC45A, UTP25, CWF19L2, HSP90B1, NPEPPS, GART,
NUP62, SRSF6, MRPL2, MRGBP, MIS12, TOR2A, UFL1, ACTR3, PDCD6, BCLAF1, CDAN1, PDCD6IP, H2AC12, MRPS16, HS6ST1, RPRD1B, PTK2, GEMIN7, DRAP1, KIF22, NDE1, ORC1, PPP4R2, PARVA, PRKRIP1,
CENPT, H2AC13, TSR3, IFT70A, UBQLN4, WBP1, PYM1, TERF1, TMED2, MRPL23, BTF3L4, HSD17B12, MYO1H, TOPBP1, PFDN5, MRPL49, EXOC1, ZNF14, HMGB1, TACC3, FIGNL1, THOC6, ZNF687, RBAK-RBAKDN, RNF40,
ELOA3BP, AASDHPPT, MRPS14, AAAS, DDX19A, ADRM1, CAMLG, REV3L, IDI2, DIMT1, NOC2L, RPS10, BIRC6, NSMCE4A, MRPS6, EIF3L, EIF5B, NFRKB, BDP1, RNH1, YY1, RBM42, 729574, ATRIP, MRPL15,
ZNF593, COG4, INO80, SLC39A5, MRPS35, OLFML3, COG2, ZCCHC9, PC, BTF3, H2AC18, COA7, PRORP, BUB1, MAX, ARRB1, CDC26, SARS2, TAF1D, KMT2D, DCTN1, FNBP4, SLC4A5, CMKLR1, FOXM1,
POLRMT, H2BC10, BCS1L, TEDC2, RINT1, MRPS10, NBPF11, DSN1, UROD, SMARCE1, RCOR1, OR7A10, DHFR2, FCGR1BP, TAF5L, ZNF317, COG1, OTX1, ADNP, WDR73, DDX19B, RPSA, OR1D2, SDHA, RNF8,
TRIM28, DPY19L2, NSMCE2, PNKP, CBX1, NPB, SRPRA, YBX1, ZNF253, LIAS, ZNF506, SINHCAF, SLBP, SETDB1, DPH5, MTRNR2L8, RANBP2, SYNCRIP, MRPL45, EXOC5, OR8D1, SKA1, OR5K2, PPP1R15B, INTS14,
ZWINT, USP39, NDUFS3, OR2M3, UQCRB, VPS72, LAMTOR1, CWC27, DPH1, MST1, COX15, DPH2, HNRNPR, RAD9A, ATP5F1B, UQCRC1, C1QTNF4, CFAP20, SPDYE1, CNN2, UBC, MED26, MED24, MYADM, XPOT,
WDR83, MRPL41, USP8, VPS35, TNPO1, SRRM2, CENPH, PDCD7, CMIP, EMC4, RNF14, E2F1, MKNK1, EMC2, BUD13, CENPE, ORC4, BCL9, SMPDL3B, WWTR1, ITGB7, RPL36AL, TM2D1, KIFC2, ZNHIT6,
MRPS9, ZFP36L1, PRAMEF5, GOLGA8K, NSD1, RHOQ, FPGS, TRIM37, TSFM, HLA-C, TAF1B, VRK1, INO80B, RPN2, RPP38, PXN, WDR33, TM7SF2, NELFE, COMMD8, STX18, TAF6L, PRPF39, IFITM2, PRP4K,
PRPF18, TIMCC, FAM229A, ZMYND8, RNF5, MRPL54, FDPS, CNOT2, MYH9, ADAT3, OR4S1, CRLS1, GFM1, WBP1L, CCNC, CDRT15P3, C19orf67, RANBP1, CFLAR, MRPL35, CCT7, GOLGA8N, ABCG1, EXOSC9, MICALL1,
NUP37, INTS15, DDX5, PMM2, MGAT1, MRPS25, MRPL36, SEPHS2, SNRNP48, ZNF133, LURAP1L, DHX9, STAT5A, MRPS22, IPO5, SEC16A, TRMT61A, KANSL2, COQ4, COG7, ORC5, STXBP1, WSCD2, SLC9B1, C1orf216,
PPCDC, EIF2S2, JUNB, MAP2K7, ATP6V0D1, SPTSSA, LSM5, RSRC2, SP1, NOPCHAP1, H2AC8, RPL41, LRRC37B, ZC3H13, NFKBIE, DICER1, CNOT10, KDM2A, RCC1L, ARGFX, POP4, PCNX3, GTF2H2, KLHDC8A, EDC4,
SDC1, AURKAIP1, SMG7, ICMT, DLST, H2AC6, WTAP, TUBA3D, SPTLC1, TMEM82, CDC25B, NBPF15, MED21, TM2D2, NSL1, RBM33, CXXC1, CIT, CEACAM6, TNNT2, CCP110, NUP58, INTS6, NDUFA11, ASH2L,
CYFIP1, ATP5F1C, PTCD1, CS, SARNP, TGFB1I1, ICE1, DMRTA2, MICOS10, EIPR1, DPPA5, PEF1, PGLS, GTF2H3, TADA1, MOG, TMEM208, ZNF442, ZNF236, UBA5, PPM1E, SNRPA, H2BC3, ATXN7L3, HMGA1,
PIK3R4, LRPPRC, GLE1, MINDY2, TMED10, MRPL55, MED23, SRF, EPOP, RPL29, ASF1B, NUFIP1, PPY, TADA2A, OR4F21, MRPL20, MIPEP, PCNT, LSM12, NRDC, MRPL32, ZNF254, MRPL28, MTCH2, TRPV3,
ITGA4, TRA2B, OR4E2, EIF4E2, RBX1, RNF20, CCDC12, SLC3A2, DPY30, CFL1, OR8A1, OR2T5, PTDSS1, ATP5F1A, MT2A, NFYA, RPS21, EAF1, CENPC, LIMS1, NDUFB6, AHCYL1, ZNF284, CYS1, E2F6,
RNF103, COG8, MPHOSPH8, ANKRD11, PALM2AKAP2, PPP1CA, RANBP3, SLC7A8, CSDE1, PIGH, TEAD4, LTB4R2, RAPGEFL1, CLASRP, MARCHF5, CCDC107, TUBGCP6, GIGYF2, EXT2, ARPC4-TTLL3, ATP10B, DNTTIP2, KRT10, NAA40, WHAMM,
INTS12, NDUFB7, PRCC, SSBP3, TUBD1, ZNF692, CD2BP2, POMP, CLK2, ASPM, UTP6, KBTBD4, RSU1, VPS36, ABHD17A, TMEM97, TPP2, H2AC4, SLC25A28, OXA1L, ARID3A, OR2T29, FIRRM, EGLN2, VPS16,
ESPN, OR51E1, FOXD4L6, KPNA6, HOXC10, ZFC3H1, PPA2, FRG2, PTMA, OR2T4, APC, HBS1L, NAGLU, BHMT2, GPAT2, ETFB, HECTD2, RFFL, EXT1, LSP1, ACTG1, STARD7, MTHFD1, PARS2, GOLGA6L1,
MRPL19, RTEL1, IYD, FUBP1, CHTF8, ITGAV, ABCB10, STIMATE-MUSTN1, MRPS7, BRK1, MRPS34, H2BC18, CEP192, HSF1, INTS10, ANAPC10, ECT2L, LIN54, CIAO2A, TRNP1, ZNF622, H2AZ1, ISCA2, BRD8, NEMF,
ODR4, USP10, SMARCA5, UBXN4, ZFP90, SLC25A10, LEMD2, CXCL14, DDX1, PNO1, UBE2C, TAF13, REEP1, ZNF816-ZNF321P, SPAG5, NDUFAF8, SEPHS1, BHLHA15, BET1, SPG21, ELP4, PHF12, DDX46, BPTF, LIN52

Cells: PK-1 (Pancreatic Ductal Adenocarcinoma Cell Line)
Setup: Timecourse, 21 Days
Phenotype: cell proliferation
